# P4HTM

Organism: Homo sapiens
Source: CM4AI KOLF21J CRISPRi Gene Perturbation Atlas, Harmonizome

Up-regulated genes (226):
ABRA, ACKR2, ACTR3C, ADGRA1, ADGRG1, AKR1C2, ALAS2, ALDH8A1, ANP32B, AOC1, APBA1, ARHGAP20, ARPC2, ARSI, ART1, ATXN7L2, B4GALNT2, BANF2, BATF3, BLNK, BUB1B-PAK6, C1orf202, C8orf74, CA2, CABCOCO1,
CALD1, CANX, CAPN3, CAPN9, CASQ1, CCDC170, CCDC187, CCNI2, CCR4, CD300LF, CD53, CDC20B, CELA3A, CENPH, CH25H, CHRNA2, CIMAP1D, CIMIP2A, COL15A1, COL17A1, COL20A1, CORT, CSAD, CSF3R, CST7,
CTXND2, CX3CL1, CXCL2, CXorf58, DCAF5, DDX21, DDX47, DEFB131B, DLX2, DMRTB1, DQX1, EFCAB12, EFCAB3, EMCN, ETV2, F7, FAM153A, FAM187B, FAM209A, FAM222A, FAM228A, FASTKD5, FBXO47, FGL2, FKBPL,
FOLR1, FOXP3, FSAF1, GABRR3, GADL1, GATA2, GH1, GIPC3, GK3, GLDN, GLIPR1L2, GLT6D1, GNA11, GOLGA6B, GPHRB, GRXCR1, GYPB, GZMM, HACE1, HBG1, HBZ, HMX3, HS6ST2, HSPA5, HTR3E,
IGF1R, IKBKG, IL1R1, INHBC, IPO11, IQCF1, IRAG2, IRX1, ITGAL, ITGAX, ITGB2, IZUMO3, KATNA1, KCNH3, KLHL34, KLHL9, KPTN, LAMB3, LHX3, LKAAEAR1, LMOD3, LOXL4, LRR1, LRRC10B, LRRC47,
LRRC53, LRRTM4, LY6K, LY96, MAGED4, MAP1LC3B, MBLAC1, MFAP5, MNX1, MORN5, MTTP, MUC6, MX2, MYH13, MYH7, MYOC, NANOS2, NANOS3, NCR3LG1, NFILZ, NOX1, NRGN, NXPH4, OAS3, OLIG3,
OR2A25, PAGE4, PCDHB6, PDCD1, PGA5, PGLYRP2, PLA2G2A, PLB1, PLXNB3, PODN, POF1B, PPP1R14C, PRAP1, PROB1, PRSS12, PSMA8, PTGER3, QNG1, R3HDML, RAB39B, RAB44, RADX, RANBP1, RBM20, REG1A,
RFX4, RHO, RIPPLY2, RTN4RL1, S100G, SBK3, SERPINB3, SERTM2, SF3B1, SGIP1, SHB, SLC15A5, SLC23A3, SLC26A9, SLC28A3, SLC35D3, SLC36A2, SLC4A3, SMIM35, SMPX, SOX18, SPAG11A, SPAM1, SPATA31H1, SPINT3,
SRD5A2, SYNE3, SYNGR3, TALDO1, TBC1D22A, TECRL, TFRC, THPO, THSD1, TLR8, TMEM191B, TMEM223, TMEM86B, TMPRSS12, TRADD, TSHZ2, TUBA3D, VPS33A, WFDC10A, WFIKKN2, YTHDC2, ZFYVE1, ZMYND10, ZNF468, ZNF669,
ZNF726
